Set: FGFR2 CPC006 SNU1040 6H:BRD-A93255169-001-13-5:10
Species: Homo sapiens
Database: KEA3, L1000FWD kinase drug targets library
Content: genes that change under drugs that target the kinase (L1000)

Genes (428):
TACSTD2, HMGCS1, ODC1, SLC2A1, ANPEP, VEGFA, SFTPC, TIPARP, BIK, ALOX15B, DDIT3, SPINK5, SHC1, MAOA, PAX8, PSMD9, USO1, FBLN1, RFC4, SLC15A2, ENPP1, PRSS3, ADAT1, NRIP1, MFAP5,
RHOB, FXR1, GNA11, TOMM20, CGRRF1, CYRIA, MYO10, TGFBR2, SDC2, KLF6, BMP7, PIEZO2, HOXC6, H2BC5, MRPS30, PTHLH, RAMP1, SLC31A2, TMEM158, TOB2, NPRL2, IPO13, ABCB1, FMO2, SLC2A3,
ACSL1, CEACAM8, H2BC12, CD59, KLF2, ZW10, CHST2, NSA2, IQGAP1, SPARC, KCNK1, COL9A3, HAPLN1, SPTSSA, SERPINB4, COL6A1, TPD52, FOLR1, ALDH5A1, RHOBTB3, TMEM176B, HSD17B2, ALCAM, EGFR, MSMB,
HS2ST1, TFRC, COXFA4L2, NCAM1, ATP6V0E1, RPL31, BAX, TFF3, PRKAG2, RNASE4, TFAP2B, RPL28, RELB, PTCH1, JAK1, CBR3, GCLC, TMEM164, CPE, H2BC8, JADE2, DCAF7, CLIP3, KLK7, ASNS,
CPNE3, LRP4, SYNJ2, ID1, BMP2, CD200, UBE2E3, NR2F1, DIPK1A, NFKBIA, TFPI, NDNF, CXCL14, CYB5A, H1-0, PDHX, KHDRBS3, CCNA1, LGALS3BP, ETV5, SH2B3, HDAC9, CTSS, UGCG, FGFR1,
SLC35E3, RGS1, KDM3A, FLG, RNASE1, SERPINF1, FKBP5, SLCO4A1, RSL1D1, DDX17, PDK4, TCFL5, SYBU, CTSB, FGFR3, DHCR24, BTBD3, IKZF1, CCL2, ALDH3A2, SKAP2, SULF1, IGKC, SCGB1A1, PHLDA1,
HOMER2, CACYBP, POLG2, PFN2, IGKV1-5, SMAD3, MACF1, KLF9, GNAI1, DCK, NT5DC2, SV2A, GALC, PPL, KLK11, MMP3, FMOD, DKK1, HTRA1, KLK5, PFDN4, HOPX, AKR1C2, KDM5A, B4GALT5,
COL1A2, ZBTB16, SRSF7, MMP12, MGAM, DLC1, SOAT1, TPBG, MAN1A1, ITM2C, GNG5, ASPN, LGALS3, SLC39A6, C2CD5, AHCYL1, SELENBP1, KLK10, APOBEC3G, MXI1, DESI2, EGF, GATA3, GADD45B, S100A9,
ASAP2, KRT15, SH3BP4, CLU, SMARCA1, EIF3A, NNMT, AQP1, EPB41L2, HEBP1, FOXO3, TIMP3, TRIP6, S100A8, ACAA2, H2AX, ME1, HLA-DQB2, SCG5, CYP4B1, ID3, VGLL4, EFEMP1, PDCD4, MEGF9,
SERINC5, CD24, IL1R2, SORBS3, GPX3, DDC, HOXA5, WWC1, ARPP19, GGPS1, GPM6A, RCBTB2, MICAL2, CSTA, MMP9, WT1, ABHD5, ACD, CTNNB1, RCAN1, CCR7, FSTL1, AKR1C1, ACTA2, FBXW7,
RYBP, SAR1A, LPIN1, TXLNA, PLAT, TRAF3, RAB31, MEIS2, GSDME, PDE4B, NOX1, COL5A2, PHLDA2, CHST15, LUM, CRISPLD2, ELF1, MAP4K4, SFN, GUSBP3, PACSIN3, CEP57, TMEM176A, IFI44L, ABCC4,
SPRY2, RBL2, NFIB, USP10, GLS, AZGP1, RUFY3, LTF, IFI30, HSPA6, SUCLG2, MAST4, TGIF1, CITED2, DEFB1, PRNP, SPRED2, SEMA5A, LORICRIN, CXCL11, SLC30A1, CLIC4, PPP1R3C, TSPYL5, DAPK1,
RRS1, PEX11A, PDZK1IP1, TRIB3, OFD1, CDC42, SPAG7, ENPP4, KRT18, A2M, ESR1, PLIN2, EDNRA, CYBRD1, MARCKS, CTSH, SLC16A7, GALNT12, ITGA4, CA11, HK2, COPS7A, PLCB4, MCOLN1, BCLAF1,
ELP1, ARL4C, SRGN, TMT1A, ITGB1BP1, CST6, ECHDC2, PSD3, IL6ST, PRSS8, TNNT1, PTP4A1, SLC5A3, ANKRD46, LPCAT1, AK4, NCBP2, CACNA1A, FERMT2, FGG, TSC22D3, UBXN4, CYTH1, DUSP1, FLRT3,
IFI16, DHX9, GSTO1, GPX1, DDIT4, PGGHG, TOP1, CEBPD, CROT, CHPT1, WARS1, HMOX1, GBP2, IGKV4-1, LEF1, SF3B1, SMAD1, MET, TBX3, GPRC5B, GLB1L2, ABCA8, DUSP3, DNAJC15, IER3,
HPGD, SFRP4, IDH2, IL1R1, TYRP1, LGALS8, FOSL1, GULP1, FAM234B, KRT2, NTS, CFLAR, PLS1, ZFP36, PIK3R1, EIF2S3, H2BC12L, GRIA2, OGFRL1, PSMB9, RBM34, ATXN7L3B, ACAA1, CILP, PEG10,
KRT14, JAM3, YES1, HOXA10, KLK8, FIS1, IFRD2, SLC6A8, SERPINE1, SAR1B, AOX1, KRT5, CYP1B1, CALML5, CYB561, ACTR2, HLA-DQB1, TAF1D, EFNB2, TPD52L1, IGL, S100A7, MAPT, PF4, PLAUR,
NRN1, EPB41L3, THBS1
